Zomepirac-11 mg/kg in Saline-Rat-Liver-3d
Rattus norvegicus, Enrichr library DrugMatrix

Set type: genes differentially expressed in rat or human cells and tissues after a compound
Resource: https://ntp.niehs.nih.gov/drugmatrix/

Up-regulated or higher (294):
A2m Abcf2 Abhd2 Acaa2 Acadvl Acsl4 Adhfe1 Adora3 Akap4 Akr1a1 Akr1c14 Akr7a3 Akt2 Alb Alcam Aldh3a2 Apoa5 Apoc1 Apoe Araf Atp2b1 Atp5f1a Atp5mc1 Atp5mc3 Atp6ap2
Atp6v0b Banf1 Baz1b Bnip3l Bri3 Bsg Btf3 C13h1orf115 C2 C3 Ca2 Capn15 Cavin3 Ccdc86 Cdc50b Cdh17 Cdv3l1 Churc1 Ciapin1 Cib1 Cideb Cldn3 Cln8 Cltc Cmbl
Cmpk1 Cnot9 Col4a1 Copa Cox18 Cp Cpt1a Creg1 Cstb Cyp3a18 Cyp51 Cyp7a1 Dars1 Dazap1 Dclre1a Ddx1 Ddx21 Depp1 Desi2 Dgat2 Dnaja2 Dynll2 Ebpl Eef1b2 Eif2s2
Eif4a1 Eif4g2 Eif5 Emc2 Emc3 Enpp2 Erlin1 Etf1 Etfb F5 Fabp1 Fam111a Fcf1 Fetub Fmo5 Furin Gabarap Galnt2 Gc Gda Gdf15 Glod5 Glul Gne Gnmt
Gspt1 Gsta2 Gstt3 Gys2 Hadh Hadhb Hdac7 Hdip1 Herpud1 Hmga2 Hmgb1 Hmgn1 Hrg Hrk Hsd17b2 Hspa5 Hspa8 Il6r Immt Ipo7 Isca2 Itih4 Ivns1abp Jade1 Kgd4
Klkb1 Kmt2b Lamp1 Lamtor2 Lamtor4 Lcat Lig1 LOC679725 Map2k5 Marchf6 Mat1a Mat2b Mdh2 Mfsd2a Mgat2 Mgat3 Mgat4b Mien1 Minpp1 Mmp2 Mpnd Mrps16 Mrps23 Mrps33 Mrps35
Mtarc2 Mtss1 Myo1b Ndfip1 Ndufa3 Ndufa5 Ndufb8 Nfe2l2 Nifk Nipsnap1 Nit2 Nlgn2 Nme2 Nop10 Nptxr Nudt4 Pabir1 Pah Papss2 Pbld1 Pccb Pcmtd2 Pcsk6 Pecr Perp
Pfdn5 Pigu Pkp2 Pla2g4a Pld2 Plpp5 Pmpca Pnpla2 Polg2 Pon2 Popdc2 Ppa1 Ppcs Ppif Ppp2cb Ppp3r1 Prkd3 Prpsap2 Psma2 Psmb7 Psmd12 Psmd2 Psme1 Psme4 Ptpn21
Pts Rad23b Rarres2 Rbis Rcl1 Rdh16 Retreg1 RGD1563521 Rmp24 Rnase4 Rnf130 Rnps1 Rps10 Rps17 Rps20 Rps3a Rrbp1 Sar1b Sc5d Sdcbp Sdf2l1 Sdhb Sds Sec23b Selenof
Selenop Sephs2 Serp1 Serpina10 Serpina3c Serpina3m Serpina3n Sert1 Slc22a18 Slc25a25 Slc25a30 Slc2a9 Slc34a2 Slc37a4 Slc38a3 Slpi Smad5 Smim14 Snrnp25 Snw1 Snx5 Sorbs1 Sqor Srd5a1 Stap2
Stard7 Stat2 Stat3 Suclg1 Swi5 Tacr1 Tars1 Tcp1 Tgoln2 Tm9sf2 Tmed2 Tmed7 Tmem150a Tmem205 Tmem38b Tns1 Tomm22 Tp53i13 Tram1 Trappc13 Txn1 Txndc15 Uba2 Ube2b Ube2f
Ubqln1 Ubr7 Ugdh Ugp2 UGT1A6 Ugt2b15 Uqcrc2 Urah Uso1 Usp33 Usp5 Wbp1l Wdr12 Wfdc2 Yipf5 Zc3h15-ps3 Zeb1 Zfand6 Zfx

Down-regulated or lower (306):
Selenbp1, Fads2, Pgrmc2, Bola1, Apcs, Rcbtb2, Ldha, Hsbp1, Tuba1b, Clybl, Naxe, Tsc22d1, Vrk3, Kdelr2, Gadd45a, Atp5pb, Pgap6, Dram2, Notch2, Rps6, Tmem176a, Rps11, Hebp1, Slc6a13, RGD1564906,
Id3, Ndufb10, Spp2, H1f0, Arg1, Pnp, Dnase1l3, Pgrmc1, Htra1, Adipor2, Babam2, Psma5, Uox, Rnf139, Gamt, Prelid1, Echs1, Hhex, Abcb11, Tsku, Hao2, Psmb4, Abcc6, Pdia3, Npm1,
Hacd2, Acly, Fads1, Acsl3, Atp5f1c, Bmal1, Sap18, Rpl6, Otc, Arap1, Tmem53, C1h11orf58, Rida, Litaf, LOC685548, Tat, Anapc5, Orm1, Cisd3, Osgin1, Psmb3, Icam1, Timm23, Fbp1, Chka,
Rps8, Plaat3, Cs, Hmgcs1, Phb2, Pxmp2, Azgp1, Macrod1, P4hb, Tfam, Fdft1, Atp5po, Apoa2, Cept1, Pkdcc, Pdia5, Adh1c, Cyp2e1, Hacl1, Canx, Ncln, Enpep, Gk, Psmc1, St3gal6,
Rpl39, Cyp2f4, Prkci, Mrpl15, Cd14, Alad, Tst, Gbe1, Ccdc80, Zfp36l1, Kmo, Dab2ip, Tollip, Fbxo9, Ddc, RGD1565157, Nme3, Ang, Yipf1, Ca3, Esd, LOC120101643, Mtarc1, Ndufb7, Vdac2,
Carhsp1, Csrp1, Sult1a1, Cycs, Rps15, Zfyve21, Clpx, Acyp1, Tyrobp, Mvd, Hdac1, Cfi, Shmt2, Ufsp2, Tmem50a, Pck1, Nedd8, Nrep, Pmvk, Cisd1, Atp5mf, Pnrc1, Ctsc, Tpt1, Sigmar1,
Comt, Ccz1, Baat, Stac3, Anpep, Zdhhc4, Hspe1, Dnajc12, Lipc, Nme1, Pdia4, Sh3bgrl3, Aif1, Acsl1, Atp13a1, Aox1, Hp, Kynu, Cdc42, Dmac1, Upb1, Maob, Slc46a1, Ppp1r3c, Akr1d1,
Lypla2, Ces1c, Psmg1, Rrp7a, LOC100125365, Rpl10, Rpl10a, Gckr, Calm3, Insig2, Nsdhl, Fasn, Med11, Fah, Ldhal1, Haao, Apoa1, Sult1e1, Atp1b1, Khk, Mal2, Helz2, Ndufb11, Acadl, Vtn,
Uqcrh, Ebp, Hnrnpk, Gck, Ephx2, Nr1h4, Vdac3, Dcxr, Arhgef19, RT1-Da, Bckdhb, Slc10a1, Sod1, Dhrs1, Cyp4f6, Cox5a, Rab11a, Gucy1b2, Rnf8, Hsd17b6, Znrf1, Rpl12, Prdx2, Stbd1, HSD3B,
Lhpp, Fcna, Dhrs3, Tent2, Gstm1, Gsta3, Cyp2c22, Ei24, Avpr1a, Adtrp, Adra1b, Jkamp, Aadac, Cox14, Amacr, Psma1, Sparc, Rmi1, Kctd6, Mrpl28, Fth1, Prodh2, Tm4sf4, Acox1, Hnrnpm, Slc25a3,
Itih3, Cbx5, Txnip, Agxt2, Gldc, Btg2, Cyp1a2, Nrbp2, Crot, Fabp7, Rab38, Abhd14b, Hal, Adi1, Gjb1, SULT1C1, Tmem254, Dstn, G0s2, Eci3, Crem, Ptcd3, Agpat2, Slc27a2, Mrps25,
Sptbn1, Cth, Use1, Acadm, Trim5, Plg, Pigr, Rdh7, Rbp1, Tubb4b, Cyb5a, Cdh1, Cyp2c6, Prdx4, Glyatl2, Mrps7, Cyp2a2, Manba, Cd74, Tnf, Calm2, Ppdpf, RGD1561181, Msmo1, Fahd2a,
Pon1, Cyp2c11, Asb8, Dpys, G6pc1
